AA-34-SG19_0.01uM
Homo sapiens, Harmonizome dataset NIBR DRUG-seq U2OS MoA Box Gene Expression Profiles

Dose=0.01uM, Abitesartan, Angiotensin AT1 Antagonists targeting AGTR1 (Novartis, 176863)

Link: https://pubchem.ncbi.nlm.nih.gov/compound/176863
Set type: drug perturbation
Association: gene-drug perturbation associations by differential expression of gene following drug perturbation
Measurement: gene expression by RNA-seq

Increased expression (4):
- APRT (adenine phosphoribosyltransferase)
- NME1 (NME/NM23 nucleoside diphosphate kinase 1)
- SERP1 (stress associated endoplasmic reticulum protein 1)
- RPL28 (ribosomal protein L28)

Decreased expression (1):
- ALG12 (ALG12 alpha-1,6-mannosyltransferase)
